Gene set: BRD-K86472598_-666_MCF7_6.0_h_10.0_um
Species: Homo sapiens
Database: Harmonizome dataset LINCS L1000 CMAP Signatures of Differentially Expressed Genes for Small Molecules
Set type: small molecule perturbation
Association: gene-small molecule associations by differential expression of gene following small molecule perturbation
Measurement: gene expression by L1000 assay

Increased expression (39):
PDP1, CDKN1A, SESN1, JUN, CHIC2, HSPA6, DNAJB1, HMOX1, CLU, FTH1, APOC1, CHAC1, FOSL1, FN1, SLC7A11, IFRD1, SLC1A3, GADD45A, MPO, IER5, DDIT3, GMFG, AZU1, STAR, ELANE,
CTSG, PSAT1, DUSP5, PPP1R15A, UCHL1, TXNRD1, ABHD4, 1060P11.3, TRIB1, HSPA1A, HSPH1, FOSB, DDIT4, ASNS

Decreased expression (25):
- ATF5 (activating transcription factor 5)
- AZGP1 (alpha-2-glycoprotein 1, zinc-binding)
- B3GNT1
- BCHE (butyrylcholinesterase)
- BDH1 (3-hydroxybutyrate dehydrogenase 1)
- CANT1 (calcium activated nucleotidase 1)
- CDC20 (cell division cycle 20)
- ERBB3 (erb-b2 receptor tyrosine kinase 3)
- GALNT6 (polypeptide N-acetylgalactosaminyltransferase 6)
- GPD1L (glycerol-3-phosphate dehydrogenase 1 like)
- LGALS3BP (galectin 3 binding protein)
- MARCKS (myristoylated alanine rich protein kinase C substrate)
- MREG (melanoregulin)
- NFKBIA (NFKB inhibitor alpha)
- NREP (neuronal regeneration related protein)
- PLK1 (polo like kinase 1)
- PRR7 (proline rich 7, synaptic)
- SFRP1 (secreted frizzled related protein 1)
- SMAD3 (SMAD family member 3)
- SOX4 (SRY-box transcription factor 4)
- SPDEF (SAM pointed domain containing ETS transcription factor)
- TFF1 (trefoil factor 1)
- TGFBR3 (transforming growth factor beta receptor 3)
- VGLL4 (vestigial like family member 4)
- ZMIZ1 (zinc finger MIZ-type containing 1)
